Busulfan-9 mg/kg in Corn Oil-Rat-Spleen-3d
Rattus norvegicus, Enrichr library DrugMatrix

Set type: genes differentially expressed in rat or human cells and tissues after a compound
Resource: https://ntp.niehs.nih.gov/drugmatrix/

Up-regulated or higher (252):
Cd37, Mycbp2, Rai14, Zfp36l2, Diaph1, Il16, Smap2, Rbm39, Dalrd3, Rbbp7, Ibsp, Cisd1, Rnpc3, Cela1, Fermt3, Rilpl2, Lsm14a, Xdh, Tln1, Uqcrh, Clec4a3, Aldh3a2, Sdcbp, Arhgap27, Pon2,
Trex1, Pgap6, Tmem43, C1h9orf40, Nomo1, HIAT1, Sp110, Marcks, Srrm2, Cblb, Npy, Stard7, Trappc13, Wbp1l, Atp2b1, Tcf7, Fgl2, Uhrf2, Ap2m1, Mgp, Pts, Ip6k1, Hnrnpm, Gmfg, Cd74,
Rfc1, Rere, Clic2, Cfl1, Pklr, C17h6orf62-ps1, Arhgef3, Rnps1, Thap3, Msl2, Cxcl11, Secisbp2l, Cd53, Glul, Fbh1, Ptcd3, Mfge8, Son, Hfe, Rsrc2, LOC100910973, Mau2, Arl5c, Ccnt2, Gpha2,
Tln2, Fmnl3, Wdr1, Cxxc5, Arhgef18, Inpp5b, Ncoa1, Zfp219, Snw1, ELA2, Cdk11bl1, Cdk9, Irf7, Cep120, Ptprj, Ndufb8, Clps, Stk38, Akt1, Hnrnpk, Rtl8a, Bri3, Baz1b, Otud4, Glod5,
Amy2-ps2, Ece1, Rassf5, Fth1, Arhgdib, Pabir1, Atp13a1, Atp1b1, Sypl1, Stat3, Uba2, Stk10, Popdc2, Il2rg, Mast3, Rexo4, Msl1, Lrba, Dennd5a, Prelid1, Slc7a12, Kcna2, Txnip, C2, Pgk1,
Arf4, Cdk19, Ptpn18, Jchain, Pan3, Prph, Acyp1, Fcgr3a, Cib1, Sh3bgrl3, Lage3, Samd9, Slc40a1, Dync1i2, Adgre5, Clk4, Sars1, Puf60, Ptpn6, Pla2g1b, B3GNT1, Sirt7, Rps5, Kmt2c, Rbbp6,
Stap1, Rps20, Hmgn3, Sycn, Katnbl1, Laptm5, Pacc1, Cic, Irf2bpl, Shmt2, Cnp, Zfp36l1, Gsta2, Rpl23, Zg16, Lsp1, Vps72, Rpl6, Gnb1, Nek9, Snx5, Plcg1, Rnaset2, Churc1, Ctrl,
Zup1, Nufip1, Tgoln2, Shisa5, Lck, Mxd4, Cpb1, Ccl6, Rnasel, Mrfap1, Gp2, RT1-DMb, Fxyd2, Atp5f1a, Ptpn7, Mrps5, Notch2, Cpa1, Abhd8, Runx1, Arl8b, Slc6a18, Hmgn1, Rps11, Txn1,
Ubl3, Ghdc, Lcp2, Cdv3l1, Tyrobp, Rbis, Npc2, Map4k3, Tns1, LOC120101643, Tprg1l, Ppp3r1, Etnk1, Ccng1, Arrb2, Tsc22d4, Enc1, Pik3cd, Septin1, Ankrd10, Rrp7a, Fcmr, Spon2, Sert1, Dyrk2,
Smad5, Stat2, Rps6, Zfand6, Ankrd13c, Trim5, Tmem176a, Pip5k1c, Wipf1, Chmp5, Snrpel1, Vps51, Adss2, Jak3, Kank1, Vegfa, Myo9b, Slpi, Clta, Bzw2, Ddx6, Pcbp1, Psme2, Tagln2, Orai1,
Cnot10, Gpsm3

Down-regulated or lower (348):
Erp29, Anapc11, Babam2, Lyz2, Ndufs7, Tyms, Abcb10, Nxt1, Kat2b, Tfrc, Hspe1, Larp7, Psmb3, Pgam1, Psma6, Mki67, Lyar, Bin1, Cox5a, Gtpbp2, Atosb, Rgs19, Spc25, Mtarc2, Wdr45,
Ndel1, Psmb10, C1qb, Anxa1, Fam117a, Mmp14, Nedd8, Cd63, Tmem256, Rarres2, Mrps7, Cycs, Stmn1, Mrpl17, Ptpro, Psmb7, Stip1, Mpst, Tagln, Sp140, Rab11b, Psma1, Farsb, Smox, Hipk1,
Prg2, Pola2, Cdc42, Nudt21, Ran, Nup35, Dohh, Gclm, G0s2, Psmc1, Dnase1l3, Yipf5, Ly86, Osbp, Pop7, Xpo7, Minpp1, LOC120102456, Cstb, Parl, Hacd2, Hmga2, Pdia4, Apeh, Bnip3l,
Hmgb2, Tpd52l2, Csrp1, Urah, Kmt5a, Rps8, Tpm4, Tmem223, Exosc4, Mkrn1, Vps29, Cks2, Eif2s1, Sft2d1, Ypel4, Bpgm, Lbr, Dstn, Pfdn5, Rsad2, Sub1, Kansl2, Atp5mc1, Psmd5, Atp5f1d,
Gstp1, Mrpl14, Bloc1s2, Gadd45a, Maf1, Gtf2b, Prkag1, Pole4, RGD1561181, Rack1, Mrpl53, Psmc2, Ctbp1, Slc16a1, Atad2, Snx3, C1qa, Eif2s2, Psmg1, Aif1, Atg101, Gypc, Bcas2, Alad, Rhoa,
Comt, Emb, Copb2, Actl6a, Rrm1, Pcna, Dhrs11, Pcyt1a, Cd48, Cxcl12, Tle5, Ldhal1, Ccna2, Rps10, Atp5pb, Psmb2, Polr2g, Dctpp1, Mob2, Slc7a7, Supt16h, Ldha, C18h18orf32, Dlgap5, Exosc7,
Lig1, Hspa8, Kifc1, Rheb, Bcl2l13, Sae1, Gins1, Ciapin1, Mdc1, Sdf2l1, Unc119, Pfdn1, Sar1b, Isca1, Selenow, Cyb5a, Ckap5, Uso1, Rfc3, Cdk1, Gadd45gip1, Timm13, Tpt1, Racgap1, Dynll1,
Selenof, Nme1, Slc3a2, Atp5mf, Trir, Apoa1, Cdca8, Phb2, Fancd2, Kcnn4, Cpeb4, Cmpk2, Cops9, Tmem50a, Itm2c, Fam111a, Rnf5, Rpl10a, Pttg1ip, Ubqln1, Ca2, Srd5a3, Tubb5, S100a9, Dnajc24,
Arl4a, Ramp2, Uck1, Ciao2a, Pdcd6ip, Luc7l2, Taldo1, Apoe, Gata1, Psmd6, Pnp, Kmt5c, Atp6v1c1, Araf, Rpsa, Cox7b, Arf5, Sec11a, Calm3, Sod1, Spc24, Prdx2, Adora3, Ppp1cc, Fn3k,
Stradb, Tmem69, Rhog, Ctss, Prps1, Canx, Slc48a1, Gpnmb, Mybl2, Eef1e1, Cyb561a3, Rnh1, Zmat2, C1h11orf58, Rps19, Kansl1l, Rpl29, Git2, Slc25a3, Incenp, Psmc5, Haus4, Hprt1, Asns, RGD1564906,
Tmcc2, Calm2, Trak2, Pck2, Scn4a, Ifrd2, LOC366772, Dut, Atp5po, Pank4, Ttyh3, RGD1565157, Rbm3, Eln, Kel, Tspan8, Srsf5, S100a4, RT1-Da, Rpl32, Fcgrt, Nap1l4, Cdr2, Serp1, Sdhb,
Atp5mc2, Akr1b1, Tmem14c, Npm1, Hk1, Lcp1, Pilrb2l2, Gripap1, Fkbp1a, Prdx4, Plac8, Cdkn2c, Mpc1, Hikeshi, Scoc, Prdx1, Selenop, Idh3g, Wbp2, Clns1a, Ypel3, Abtb1, Tubb4b, Mcm4, Hmox1,
Gpx3, Rnf19a, Khk, Plrg1, Alas2, Alox15, Cnot8, Adrb2, Ncaph2, Ube2r2, LOC100912041, Acta2, Slc25a20, Urod, Usp5, Bola3, Lamtor1, Timm23, Creg1, Cd36, Tuba1b, Jtb, Stmp1, Rps17, Dek,
Zfyve21, Hmbs, Lamp2, Ucp2, Prc1, Ybx3, Degs1, Atp5mc3, Psmd11, Psma2, Fech, Tnf, Mpp1, Cuta, Ldhb, Anp32e, Fcna, Srgn, Pnrc2, Coq3, Hemgn, Macroh2a1, Rraga
